Organism: Homo sapiens
Source: CM4AI KOLF21J CRISPRi Gene Perturbation Atlas, Harmonizome

Up-regulated genes (256):
ACADS, ACCS, ADCY1, ADCY8, ADGB, ADTRP, AEBP1, AKAIN1, AMH, ANKDD1B, ANO3, AP4B1, ARMC12, ASCL2, ASIC3, ASTL, AVPR2, B3GALT2, B3GNT8, B9D2, BAHCC1, BFSP2, BIRC7, BNIP5, BSND,
BTNL3, BTNL8, BYSL, C15orf61, C16orf78, C19orf67, C2orf72, C2orf78, C9orf152, CACNG2, CARD9, CC2D1A, CCDC166, CCL22, CCN3, CCNB3, CD163, CD248, CDC23, CDK17, CEACAM8, CELA3A, CFAP52, CFAP97D1, CHRNA6,
CIBAR1, CITED4, CLEC1B, CLEC6A, CNTNAP4, CPNE8, CPSF4L, CREG1, CRYBA1, CSNK2A2IP, CYSTM1, DDIAS, DEPDC1B, DHX35, DHX57, DND1, DPF3, DPRX, DTNB, EDC3, EGR2, EIF2B1, EIF2B2, EMILIN1, EN2,
ENTREP1, EPCIP, EPPIN, ERICH6B, EVPLL, EYA2, FADS6, FAM221B, FAM237A, FFAR4, FGF17, FREM3, G0S2, GATA3, GLYAT, GOLGA6A, GP1BA, GRIK4, GRM6, H1-6, H3C3, HES7, HSP90AA1, HTR4, IGFL3,
IHH, IL22RA1, IL40, IL6, IL9R, IMPDH1, ISL1, ISY1, IZUMO1, KCNA7, KCNK2, KLHL29, KLRK1, KNG1, LDHC, LHX9, LIPK, LOC124902436, LRRC3C, LRRC63, LY6H, LZIC, MAL, MBLAC1, MDFIC2,
MEIOSIN, MEOX1, MILR1, MPP4, MSANTD5, MTMR7, MUC22, MUSTN1, MYOM2, NELL2, NFIX, NIPSNAP3B, NLRP14, NOS2, NPAS2, NWD1, OPN3, OR13G1, OR1F1, OR1L8, OR51B5, OR9Q1, OXER1, PADI4, PANO1,
PATE4, PCDHA1, PCDHGA2, PCDHGA9, PDE6A, PEBP4, PENK, PF4V1, PIP4K2B, PLEK2, PMP2, PODN, POMK, POU2AF1, POU4F1, PPIL1, PPP1R11, PPP1R27, PRB1, PRSS57, PTGER3, PTK6, PTPN20, PVALEF, RAPGEF2,
RBBP8NL, RBM39, RBM4, RFX4, RHCG, RNF34, ROPN1B, RP1L1, RPL7L1, RTN4RL1, S1PR5, SAMD10, SAMD7, SAPCD2, SCGB1A1, SCGN, SELENOH, SENP7, SEPTIN12, SIGLEC15, SIRPB2, SIRPG, SLC13A2, SLC22A11, SLC22A24,
SLC25A31, SLC25A32, SLC2A4RG, SLC35D2, SLC35G5, SLC39A12, SLC39A5, SLC45A2, SLC46A2, SLC60A2, SLC66A3, SLC6A1, SLC6A12, SLITRK3, SMIM36, SPAG8, SPATA31G1, SPINK14, SPOCK2, SSC5D, STAC2, STH, STRA6, TACR2, TEX46,
TGFBR3, THSD1, TMEM132C, TMEM45B, TMPRSS13, TMPRSS6, TMPRSS7, TMPRSS9, TNRC6A, TPPP3, TPSB2, TRIM15, TRPM8, TTC24, TTLL2, TXNDC9, UBE2QL1, USP26, WDR93, WNT11, XIRP2, ZAN, ZBED6, ZC3H11B, ZCCHC10,
ZNF251, ZNF675, ZNF791, ZNF831, ZNF843, ZNF98

Silenced gene: UBE3A
